Gene set: GSE210655 3 V 6 CISPLATIN MOUSE
Species: Mus musculus
Database: Enrichr library RummaGEO DrugPerturbations 2025
Study: GSE210655
Set type: genes differentially expressed after treatment with a drug or compound
Resource: https://rummageo.com/

Up-regulated or higher (49):
Dad1, Ndufb9, Gde1, Acads, Mogat1, Lamp1, Slc5a11, Prdx5, Pdxk, Cox8a, Ccng1, Atp1a1, Itm2b, Pxmp2, Kdelr1, Fuca1, Amfr, Ddrgk1, Mpst, Iah1, Retsat, Mtarc2, Cyc1, Tinagl1, Cyba,
Uqcrc1, Nampt, Gpx1, Spcs1, Cox4i1, Cox5a, Cpb2, Ndufb8, Ebp, Ctsh, Ahcy, Tmem9, Hpn, Rdh16, Sypl1, Bsg, Canx, Atp6v0a4, Retreg2, Ech1, Gas6, Napsa, Emc10, Glb1l2

Down-regulated or lower (107):
Acsbg2, Actl7b, Akap3, Akap4, Allc, Antxrl, Atp1a4, Atp8b3, Cabs1, Capstert, Capza3, Ccdc185, Ccdc33, Ccdc81, Ccer1, Cetn1, Cfh, Cimip1, CMTM2, Cpz, Csnk2a2ip, Cylc2, Dmrtb1, Dnah8, Dnajb8,
Dok5, Dpy19l2, Drc5, Fam178b, Fbxl13, Fscn3, Galk2, Garin1b, Garin2, Garin3, Garin4, Garin5b, Gtf2a1l, Gtsf1, H1f7, Hmgb4, Iqcf3, Irgc, Kctd19, Kif2b, Klhl10, Ldhal6b, Ldhc, Lypd4, Mael,
Marchf11, Mcam, Mroh2b, Mroh8, Ms4a14, Mybpc1, Myh2, Myh4, Myl2, Mylk, Nme8, Odf1, Or4q3, Pdcl2, Plaat5, Plcz1, Pmfbp1, Pom121l2, Ppp3r2, Prm1, Prm2, Prr30, Rnf133, Rpl10l, Smco2,
Sparcl1, Spata16, Spata21, Spata31f3, Spatc1l, Spem1, Spem2, Spem3, Spesp1, Spmip5, Sppl2c, Spz1, Sun5, Tdrd6, Tekt3, Tex48, Tmco5a, Tmem247, Tnni2, Tnnt3, Tnp1, Tnp2, Tppp2, Tsks, Tssk2,
Ttc29, Ubl4b, Ubqlnl, Zbbx, Zfp474, Zfp579, Zpbp2
